Gabapentin-500 uM in DMSO-Rat-Primary rat hepatocytes-0.67d
Rattus norvegicus, Enrichr library DrugMatrix

Set type: genes differentially expressed in rat or human cells and tissues after a compound
Resource: https://ntp.niehs.nih.gov/drugmatrix/

Up-regulated or higher (312):
Zfp260, Arl6, Gsta2, Pgap6, Dhrs1, Gpx2, Mif, Ankfy1, Chac1, C13h1orf115, Acta1, Gpnmb, Gstt3, Hprt1, Apoa1, Tmem205, Col18a1, Polr2i, Ptprj, Msrb1, Mvk, Vps51, Ccdc12, Selenow, Txn1,
Cavin3, Vps25, Ybx3, Cyb5a, Gc, Vmp1, Ubl4a, Proc, Dynll2, HSD3B, Egln1, RGD1564906, Higd2a, Naxe, Pdlim5, Xylb, Sar1b, Urm1, Actl6a, Khk, Ak2, Rnaset2, Slc48a1, Hp, Tmpo,
Dnajc15, Ephx1, Akr7a3, Gstp1, Spcs3, Psmd2, Mgmt, Tst, Ppp1ca, Iftap, Rras, Ttc1, C4bpa, Ppa1, Pi4ka, Mrfap1, Anapc11, Ldha, Cidea, Psmd3, Suclg1, Rpl23, Map4k3, Rpl12, Pole4,
Tgm2, Ndufb11, Cdc50a, Perp, Eef1b2, Itm2c, Ctsd, Eif4ebp1, Ca3, Trnt1, Arap1, Rpl6, Cope, Comtd1, Epcam, Cisd3, Ptgr1, Cp, Plec, Gnb1, Flna, Kcna2, Thoc5, Zdhhc16, Slc39a4,
Coa5, Acp2, Manbal, Apoc1, Kmt5c, Ostf1, Septin2, Eef1g, Ndufs7, Tln2, UGT1A6, Nsun2, Slc7a12, Dnajc3, Rab11fip5, Apcs, Slc2a1, Fbxo9, Pah, Dpp4, Bcas2, Osbpl9, Nipsnap1, Pgk1, Guk1,
Uso1, Bzw1, Atg101, Nubp1, Gadd45a, Rab4a, P4ha2, Sec11c, Eif3g, Psmb4, Fabp7, Abcb11, Trap1, Itih4, Ndufaf8, Rnpep, Prph, Reep6, Pigu, Grhpr, Atp6v1c1, Sec11a, Stk10, Anapc5, Cnn3,
Aox1, Dus1l, Tmem134, Apoe, Spag9, Cyp51, Rexo2, C1h11orf58, Atp5mc1, Olig1, Cyp1a1, Mrpl28, C1qbp, Thap3, Ddx50, Dnase2b, Eif2s1, Acly, Hsd3b7, Spp2, Rab29, Acaa2, Lage3, Cfi, Arpin,
Hmgn3, Isyna1, Uqcc2, Usp3, Cisd1, Stap2, Itga7, Akr1d1, Rps20, Rpl39, Abcb6, Pdlim1, Snx5, Cth, Hspa5, C10h17orf58, Lamtor2, Dusp2, Zfp655, Abhd17c, Urah, Stbd1, Hadhb, Adi1, Pnp,
Ndufb8, Ppp2cb, Mtor, Nudt18, Tbce, Ube2f, Abcf1, Cox14, Gstm1, Gsta3, Rrp7a, Ugdh, Ugp2, Rnf128, Selenoh, Plcg1, Eif5, Rps15, Cpb2, Cryab, Fkbp11, Sptbn1, Sdhb, Rps6, Rnf114, Serpina10,
Tmem176a, Acadvl, Atp6ap2, Atp5f1d, Psmb3, Zfp36l1, Pecr, Degs1, Cnp, Pmpca, Manf, Echs1, Sdf2l1, Ppp2r1b, Abcc2, Sumo3, Cyp2c6, Adh1c, Adm, Lig1, Lamp1, Fam120a, Immt, Rnf10, Mrps24,
Atp6v0b, Clu, Orm1, Ufsp2, Pdk1, Pdia4, Gusb, Mrps5, Hbs1l, Pgls, Taldo1, Ube2z, Purb, Casp4, Wbp2, Cpn1, Eif2s2, Baat, Rbpms2, Tmem126a, Psat1, Gtpbp2, C18h18orf32, Tsc22d1, Cav1,
Tmem147, Slc40a1, Sod2, Mrps33, Rarres2, Use1, Atp5mc3, Snw1, Cd1d1, Prdx2, Osbp, Tagln, Cdipt, Gpha2, Cuta, Lcn2, Mat2b, Lman2l, Psme1, Azgp1, Bri3, Puf60, Psmc4, Smad5, Coq8b,
Zfp219, Slc3a2, Ltap1, Creld2, Asns, Ttc13, Hmox1, P4hb, Rps11, Enpp3, Bsg

Down-regulated or lower (288):
Akt1, Ptpn11, Tpp1, Mrpl41, Akt2, Snrpel1, Cops9, Park7, Itih3, Wbp1l, Sypl1, Ywhah, Hmga2, Pcbp1, Hikeshi, Psmc1, Csde1, Sparc, Uba2, Eif4g2, Sorbs2, Pdcd6, Hspb8, Ddx27, Rnf130,
Acy1, Gtf2b, Cyp26b1, Actr10, Dync1li2, Fmo5, Glod5, Trim28, Fabp1, Kdelr1, Map2k5, Tfrc, Nedd8, Rps7-ps20, Grpel1, Uqcrh, Wdr83os, Zwint, Ankrd13c, Cdv3l1, Rraga, Sft2d1, Eif4e, Tnfaip1, Copa,
Havcr1, Exosc4, Vdac2, Comt, Afg3l2, Pacc1, Psme4, Ube2g1, Cd63, Map3k12, Uhrf2, C1h11orf98, Ipo7, Dram2, Cib1, Gars1, Chmp5, Pofut2, Ran, Clta, Klf6, Rhoa, Dync1i2, Nipsnap3a, Serpina3c,
Ctnnal1, Adtrp, Cacybp, Prdx1, Palm2akap2, Mrpl30, Sert1, Tacr1, Tpm4, Eif3h, Atp5f1a, Gspt1, Psma5, Tbca, Tardbp, Abcf2, Fth1, Cox19, Acad8, Pitrm1, Sub1, Tubb4b, Cept1, Tram1, Bud31,
Mrpl53, Lhfpl6, Plbd2, Selenof, Dstn, Rack1, Serping1, RGD1565157, Pdia3, Wsb2, Cxxc5, Icam1, Phb2, Yme1l1, Cdc42, Dnaja2, Mecp2, Kmt5a, Mpp1, Rac1, Cxcl16, Rbbp6, LOC120102456, Mfn2, Swi5,
Hexa, RBMXRT, Mpc1, Manba, Tsen34, Slc25a3, Top1, Sox4, Apoa2, Rab5if, Hnrnpk, Sult1a1, Usp18, Mrpl17, Arl6ip5, Dusp3, Timm13, Hao2, Mgat4b, Dapk1, Cdh17, Ybx1, Canx, Rbis, Serpina3n,
Nme2, Tmed9, Rbbp7, Atp1b1, Prkar1a, Galnt5, Babam2, Mdh2, Cyp3a18, Arf4, Rbp1, Ahcy, Tagln2, Cops2, Erlin1, Pgrmc1, Rps3a, Col4a1, Arl2bp, Anxa5, Mgat3, Tgoln2, Rpl29, Cfl1, Cbfb,
Hsd17b6, Ldhal1, Cnih4, Snx2, Osgin1, Gpat4, Banf1, Pccb, Psme2, Rps8, Gpx3, Papola, Myh9, Dohh, Anp32a, Fxyd2, Tm9sf2, Trappc13, RGD1563521, Abi1, Pon1, Phlda3, Calm2, Msl3, Ndfip1,
HIAT1, Slc35f5, C2, Rps5, Hspe1, RGD1561181, Plpp2, Cdh1, Cops6, Carhsp1, Aldh6a1, Bag1, Eif2d, Dusp7, Nr0b2, Ppfibp1, Kdelr2, Msmo1, Tmem183a, Cycs, Kpna3, Dnpep, Ndufb5, Mtpn, Ero1a,
Npm1, Dnlz, Cacul1, Rab21, Sdcbp, Cd74, Zfand6, Golga7, Ccl2, Litaf, Dynll1, Nlgn2, Cldnd1, Hmgn1, Ttn, Tnfrsf12a, Cxcl11, Rps19, Alb, Zfp598, Paics, Ak3, Ergic1, Selenop, Hnrnpf,
Fat1, Pgam1, Pawr, Ppp1cb, Cnn2, Lamp2, Eif3a, Rpl32, Wdr1, Ubl3, Txndc12, Tomm22, Soat1, Mal2, Bkgd, Odf2, Copz1, Pnpla2, Ccnt2, Hdhd5, Pttg1ip, Anpep, Nfe2l2, Mrpl16, Gbe1,
Prr13, Ebpl, Rpsa, Capn15, Vdac3, Psma6, Ndufb7, Psma2, Mxd4, Rheb, Rpl10, Hrg, Psma4
